AC027612.6-ASO_G0143429_05-DEGs
Homo sapiens, Enrichr library FANTOM6 lncRNA KD DEGs

Set type: genes differentially expressed after knockdown, knockout, mutation or overexpression of the named gene
Resource: https://fantom.gsc.riken.jp/6/

Up-regulated or higher (471):
ABAT ABCA5 ABCC6P1 ABHD14A ABHD14A-ACY1 ACCS ACOX2 ACSS3 ACY1 ADAMTSL4 ADAMTSL5 ADGRL2 ADPRH AGO4 AKAP19 ALDH1A1 ALDH2 ALDH3B1 ALDOC ALS2CL AMIGO1 ANK2 ANKEF1 ANKRD29 ANKRD37
AP1G2-AS1 AP1S3 APBB3 APOE APPL2 ARFIP2 ARHGEF25 ARMCX2 AS3MT ASB13 ASIC1 ATOSA ATP5MGL ATP6V0E2 ATP6V1G2 ATP6V1G2-DDX39B B3GNT8 BASP1 BATF2 BBS12 BBS2 BCAM BDH2 BDNF-AS BEST1
BEX1 BMF BRSK1 BTBD2 BTBD8 BTN3A3 C17orf58 C1GALT1C1L C1orf115 C1R C1S C3orf18 CABCOCO1 CALCOCO1 CALCRL CARD9 CCDC122 CCDC144BP CCDC170 CCDC24 CCDC69 CCDC85B CCDC9B CD109-AS1 CD27-AS1
CD2BP2-DT CD302 CD72 CDKN1C CDNF CES4A CFAP263 CFAP300 CFAP68 CIB2 CITED2 CLBA1 CLEC3B CLIC3 CLSTN3 CMBL CNFN COL4A5 COL8A2 COQ10A CORO2A COXFA4L3 CPA4 CPLANE2 CREBRF
CROT CRYL1 CRYZL2P CSDC2 CTSF CTSH CTSO CYP2S1 DCN DDR1 DECR2 DENND11 DENND6B DGCR6 DGKA DHRS4-AS1 DHX40 DKK1 DLL3 DMGDH DMKN DNAAF19 DNALI1 DTWD2 DYNC2LI1
EEF1A2 EIF4EBP3 ENO2 ENPP4 EPB41L1 EPDR1 ERICH2 F10 FABP4 FAHD2B FAM131A FAM131C FAM162A FAM171B FAM187A FAM234B FAM66C FAM86C2P FAXDC2 FBLN1 FBXL2 FBXL9P FBXO32 FBXO4 FER1L5
FERMT1 FGD4 FHIP2B FKBP1B FMOD FNBP1L FOXL2NB FOXO4 FRY FSD1 FTH1P2 FTL FUCA1 GABRE GARRE1 GCHFR GDAP1 GDPGP1 GLUD2 GMDS-DT GOLGA4-AS1 GOLGA8B GPR132 GPRC5A GSTA4
GSTM4 GSTM5 GSTO2 GTF2B HAAO HCLS1 HDHD3 HEBP1 HERC6 HLA-DMA HOTAIR HRCT1 HS1BP3 HSD11B1L HSD17B14 HSD17B4 HSD17B8 IFI30 IFI35 IFIT1 IFIT3 IGDCC4 IGFBP4 INTU IP6K3
ISCU JAG1 JAKMIP2 JMY KAT2A KATNAL2 KCND1 KCNJ8 KCNMB4 KCTD14 KLHDC9 KRABD2 KRT19 KRT7 KTN1-AS1 LAGE3 LBH LBX2 LDAF1 LGALSL LINC00278 LINC00467 LINC00968 LINC02043 LINC02210
LINC03011 LIPA LMCD1 LOC100130691 LOC101930071 LOC105371824 LOC105375519 LPIN3 LRRC56 LRRN4CL LYPD6B LYRM9 MAP1LC3A MAP6 MAPK10 MAPRE3 MAT2A MCM3AP-AS1 MEST MMP15 MOCS2-DT MORN4 MPI MT1E NAGPA
NAT14 NCKAP5 NCOA7 NDRG3 NDRG4 NEURL2 NFE2L3 NIPSNAP1 NLRP1 NOL3 NORAD NPL NR1H3 NUDT14 NUDT7 NYNRIN OCIAD2 OLFML1 OLR1 OMA1 ORAI3 OSBPL7 OXSM PALM3 PAPSS2
PARP3 PBXIP1 PCBD1 PCMTD1 PCYOX1L PDCD4 PDPN PDXP-DT PECR PEX11G PFKFB2 PGAP2 PGM1 PHLDB3 PHYHD1 PIK3CD-AS2 PIK3IP1 PKD1L2 PLAAT4 PLAC9P1 PLCD3 PLD1 PLEKHA6 PLEKHM1 PLPPR3
PLS3-AS1 PNMA8A PNMA8B PNPLA3 PNPO PNRC1 PODNL1 PPARGC1A PPP1R3B PPP3CA-DT PRCP PRELP PRKCD PRRT1 PRRT3 PRRT3-AS1 PSORS1C1 PTGES PTGR2 PTPRH QPCT QPRT RAB11FIP1 RAB20 RASD1
RASL11A RASL12 RASSF2 RASSF4 RBKS REEP2 RFX3-DT RGL3 RGS9 RHBDF1 RHBDL1 RILP RINL RN7SKP11 RN7SL521P RNF112 RNF207 RNF208 RPAP2 RPS2P55 RPS2P7 RSPH3 SBF2-AS1 SBSN SCD5
SCG5 SDAD1P1 SDCBP2-AS1 SDSL SELENBP1 SEMA3B SEMA4B SEMA4G SERPING1 SH3BGR SH3GL2 SHFL SHISA4 SHTN1 SIRT3 SLC16A4 SLC16A5 SLC1A1 SLC25A45 SLC26A10P SLC29A3 SLC2A11 SLC33A2 SLC40A1 SLC45A1
SLC46A1 SLC4A3 SLC9A5 SLFN5 SMIM43 SMO SNAI3-AS1 SP2-DT SPAAR SPACA9 SPATA20 SPATA6 SPATA7 SPEF2 SPRYD4 SQSTM1 SRGAP3 SRP14-DT SSH3 STAP2 STAT5A STEAP2 SUSD5 SV2A SYNPO
SYT11 SYTL2 TBKBP1 TCEAL7 TCF21 TCN2 TEC TGFBI THBS3 THNSL2 THTPA TIMP4 TM2D3 TM7SF2 TMEM140 TMEM144 TMEM147-AS1 TMEM198B TMEM25 TMEM59L TMEM91 TMEM9B-AS1 TMIGD3 TNFRSF14 TNS2
TNS2-AS1 TOX-DT TP53I3 TP53TG1 TRAPPC6A TRIDDENT TRO TRPT1 TSBP1-AS1 TSPAN10 TSPAN31 TSPYL4 TTC12 TTC21A TTC8 TUFT1 UBE2L6 UFL1 ULK3 VAT1 VPS9D1 VSIR VWA5A WWC2-AS2 YPEL2
ZDBF2 ZFHX2 ZFP37 ZFP90 ZMIZ1-AS1 ZNF160 ZNF169 ZNF181 ZNF385A ZNF391 ZNF425 ZNF506 ZNF540 ZNF552 ZNF571-AS1 ZNF667 ZNF674 ZNF774 ZNF860 ZNF891 ZSCAN30

Down-regulated or lower (459):
CCNE2 PRC1 ELP3 TIMM10 TCF25 TPRKB XRCC2 WDR62 DBF4B CTIF FLRT2 NUP50 FGFRL1 LINC01775 KCNK2 SMC4 EGFR KIF20A CD274 STMN1 TFAP2C H2AC7 MIR3143 PRADC1 CENPM
CDCA5 FANCG DCAF7 PHYKPL MIS18A DAZAP1 PCNA QSOX2 CDK2 CHST11 NEMP1 KIF11 TACC3 PAQR5 SPHK1 C4orf46 UBE2T CDC6 SUV39H2 DUSP23 PHACTR2 C1orf159 HS2ST1 RTEL1-TNFRSF6B SRSF2
CHTF18 FZR1 CKS1B ANAPC1 NUCKS1 RPE GDI2 ICOSLG RNF26 FGF1 SFSWAP FAM20C FUS TPX2 HSPE1-MOB4 SLC25A10 RPL32 LMO7 TRIM23 CENPL EHD4 SH3RF3 GINS4 PDXP HS3ST3A1
PDS5A PDXK ACOT7 EPS8L1 AMZ1 MRE11 MMS22L EMC6 AKIRIN2 MIR31HG RECQL4 CLN6 PSMC3IP KIF4A SGTA DIP2C PIEZO1 ORC6 GPT2 SEMA7A H3-3B ATAD3A AKT1 AURKB DOLPP1
H2BC4 CENPW LSP1P4 CDH4 UBE2S NUP62 ZNF787 MAD2L1 NETO2 GNL3L MPRIP GAK DCTPP1 ARL16 POLE POLD1 CCDC167 MAMLD1 CHAF1B FOXM1 TSC2 TMSB15A ASAP2 PITPNA LOXL1-AS1
HAUS1 HAS2 RNF216 ECT2 ABR WDR4 ESRRA DDAH1 PARVB PREP KNSTRN NCAM1 MANF STK25 ZRANB3 SCN5A AKT1S1 H2AZ1 TAFA5 ZBTB21 ATAD2 ACSF2 PIMREG UCHL5 MIR4435-2HG
GNA12 PRKCE DLG5 SLC38A12 CEP85 ANLN ANKH MCM10 CDKN2C PCNT HSPB1 BOLA1 RAB8A INPP5A H6PD RGS4 HLCS USP13 C2CD2 GIPC1 TRIM55 IQCE ING2 ABHD17A WDR90
AGPAT3 BMPR1A MAP3K6 HIVEP3 SNRNP70 SMC1A LARGE1 ARHGAP11A SMAD9 TAF4 ST6GALNAC5 NRGN QARS1 STC1 PIP4K2A H2BC11 ERI3 TNPO2 SGO1 SP2 BLM CDCA2 HAUS8 ZNF367 POLR1G
H3C4 GMNN HMGB1P5 CYTOR TSPAN9 VKORC1L1 CLEC16A PTPRE GPHN ZSCAN22 AK9 CDCA3 ITGA3 TRAPPC10 DOHH OGA FKRP NAV1 CDK5RAP2 CBX2 SNTG2 SCML1 ST3GAL2 ALG8 CEP112
NUP35 MXD3 UBE2C ZNF628 NCS1 PDLIM5 ORC1 VAC14 FZD8 KIF22 DCLRE1B SLC30A6 MKI67 UVSSA NIF3L1 LONP1 DCAF15 TUBGCP3 ADGRA3 PLEC NUF2 SPDL1 PTPN14 ZWINT MFSD12
HSH2D CCDC34 FLNC ABCB9 DEPDC1B H2AC20 PFKP HDAC4 MBD3 SUCO ZCCHC17 KPNB1 PNP SKA2 APBB2 NUP155 AGFG2 PCOTH WDR24 NFIB SOCS2-AS1 ABHD3 FEN1 RFC5 TMEM200A
FIRRM NUP107 SLCO2A1 CLSPN HAT1 CKS2 NUAK2 DET1 CDC45 AURKA SEPTIN9 PCID2 IGF2BP2 MBOAT7 RPTOR PLK1 EIPR1 CEP43 PITHD1 MSH6 MYOSLID H2AC6 ADCY3 ADAMTS2 KIF24
CCNF RAB31 PRKG2 ARHGAP31 KIF4B TICRR ITGB1BP1 TNC SMTN SLCO4A1 ARID1B PIK3R2 MPP1 XRCC3 CDK1 SZT2 LOC652276 CENPN PSMG3 ARRB1 ITGA2 PRPS1 CCT3 CCNA2 NT5DC2
PMAIP1 JMJD8 TMPO R3HCC1L ATP11B APCDD1L FEZ2 TUSC3 NOP14 CELF2 PLCXD3 ZNF85 GNB1 ZNF141 LRR1 KLHDC4 NHLRC2 PLK4 ARHGEF10 SULF1 CDKN2D SLC27A1 RFC3 SYVN1 EXOSC3
POLA1 TBCD HAUS6 EEF1E1 MAD1L1 TIMM21 RCOR1 ZNF703 DNAJA3 MCM7 SEMA6A NTM WWP2 KCNQ5 ARG2 GALNS ANGPT1 TUBA1B SYNJ2 EZH2 TRAK2 E2F8 CRTC1 CCDC50 CUX1
ZMYM4 TMTC2 SUV39H1 PDPK1 UBL7-DT ZMYND19 COL18A1 VAV2 CYCS AGL KIF2C COL5A1 TUBA1C CDK5RAP1 NCAPD3 BATF3 STX18 FAM167A PTTG1 ARL4A ERMARD PLPP5 ASF1B DOP1B IGF2
PEMT RTEL1 ERI1 GPR137C PTPN11 CHD1 SDF2L1 PPP2R3B KCTD5 KIF14 LIG1 STRADB NDOR1 AADAT RNASEH2A H2AC11 RASGRP3 HOXD8 CEP128 USP1 SLC1A5 ATP8B1-AS1 OGT TXNL4A GPATCH11
POLQ PPIH IER2 FAM107B CHAC2 PDSS1 TTL PAK4 CAPN15 PPP6R1 RABL2B PSEN2 TTYH3 HACL1 GPRIN1 CLMB MAGI3 EXO5 HYCC1 ATP11A SPRY4 CMC2 SOCS2 IGHMBP2 KNTC1
NEK2 HPCAL1 E2F6 AMDHD2 IL4I1 PPP3CA CPED1 LIPE FBN2
